# Ribociclib_SW 1271

Organism: Homo sapiens
Source: Harmonizome dataset Tahoe Therapeutics Tahoe 100M Perturbation Atlas
Set type: drug perturbation
Association: gene-drug perturbation associations by differential expression of gene following drug perturbation
Measurement: gene expression by RNA-seq

Ribociclib perturbation in SW 1271 cell line (Tahoe Therapeutics)

Increased expression (100):
TRIO WAC ERO1A TRPC4AP SPAG9 TAF1D IGFBP3 TOP2A KIAA1958 PITPNC1 VIM SGO2 SNX14 GBE1 ITCH TAS2R14 FNDC3B CANX KIAA1328 ABI2 THSD4 ATM CKAP5 OLA1 ABL1
CKAP2 PBX3 MKI67 HNRNPU ECT2 RAD21 OGA NAP1L1 HNRNPH1 ERRFI1 ARID2 TUBB CTNNA1 FMN1 ZFR ZNF292 NKTR RBM39 AHNAK AXL KANSL1 USP3 PGK1 PLEKHA5 UACA
MAP3K2 MACF1 DERA HJURP SMYD3 AKAP10 CDC73 NCOA6 RANBP17 PHF21A G2E3 SMC4 BIRC2 UBR5 HNRNPA2B1 NT5E P4HA1 GOLT1B SYNGAP1 ANLN MAPKAP1 ANKRD36 TMEM135 PRR11 IGF2BP3
ZNF670 NCAPD2 CEP192 UQCC1 GPR107 AP2B1 MPP2 CBFB DST PUM2 FAM168B PAN3 TMEM123 MATR3 NBAS ASPM FBXL17 TPX2 CDK13 SNX9 ZNF654 ELOVL5 BIRC6 TGFBR1 PJA2

Decreased expression (100):
GAPDH TMSB10 MT2A FTL EGR1 ZSWIM6 PKM POTEF LOC112694756 SQSTM1 CD44 UBC POLR2A ENO1 HSP90AB1 HSP90AA1 RPS13 ENO2 RPL23 RPL37A ZC3HAV1 HNRNPC RPL19 HSP90B1 B2M
RPL28 BRD4 HILPDA RPS27A AKAP9 BRD2 RPS29 RALY RPS12 PABPC1 CTNNB1 ANXA1 HERC4 GOLGB1 RNASEH2A S100A9 ANGPTL4 SERPINE2 ABL2 RPS6 RPL31 BIRC3 RPS10 PLOD2 ARHGAP26
RPS15 RIOK3 MCL1 RPL5 RPS8 TUBB4B RPS17 IRAK2 YBX1 NPM1 RPLP1 PCBP2 FTH1 NAMPT S100A6 SCD USP15 RPLP0 HM13 PFN1 RPS3 CLIC4 RPL37 RPL27A RAB1A
DLGAP4 RPL7A LGALS1 RPL15 PCCA WSB1 RPL26 RACK1 INTS6 JUN TIMP1 UBAP2 RPL36 NR4A2 HIVEP2 RPLP2 USP53 NLK FGD6 SPTAN1 TOP1 MAML2 PHLDB2 ARL13B RPS27
